Gene set: CPC007 A375 24H-BRD-K16947188-10.0
Species: Homo sapiens
Database: Enrichr library LINCS L1000 Chem Pert
Set type: genes differentially expressed after treatment with a drug or compound
Resource: https://clue.io/

Up-regulated or higher (62):
- KDSR (3-ketodihydrosphingosine reductase)
- PVR (PVR cell adhesion molecule)
- GYG2 (glycogenin 2)
- BCAN (brevican)
- PTK2B (protein tyrosine kinase 2 beta)
- HMBS (hydroxymethylbilane synthase)
- RUSF1 (RUS family member 1)
- CAD (carbamoyl-phosphate synthetase 2, aspartate transcarbamylase, and dihydroorotase)
- KLHL22 (kelch like family member 22)
- TATDN2 (TatD DNase domain containing 2)
- GYPA (glycophorin A (MNS blood group))
- CYP2R1 (cytochrome P450 family 2 subfamily R member 1)
- GYS1 (glycogen synthase 1)
- PATZ1 (POZ/BTB and AT hook containing zinc finger 1)
- ABCD3 (ATP binding cassette subfamily D member 3)
- H2AZ2 (H2A.Z variant histone 2)
- KLHL23 (kelch like family member 23)
- APRT (adenine phosphoribosyltransferase)
- PCLAF (PCNA clamp associated factor)
- AMN (amnion associated transmembrane protein)
- CD164 (CD164 molecule)
- SMC1A (structural maintenance of chromosomes 1A)
- ARID4A (AT-rich interaction domain 4A)
- CACNB2 (calcium voltage-gated channel auxiliary subunit beta 2)
- BICD2 (BICD cargo adaptor 2)
- SMYD3 (SET and MYND domain containing 3)
- CDK4 (cyclin dependent kinase 4)
- IGF2BP2 (insulin like growth factor 2 mRNA binding protein 2)
- ASAP3 (ArfGAP with SH3 domain, ankyrin repeat and PH domain 3)
- BLVRA (biliverdin reductase A)
- GSDME (gasdermin E)
- NR2E3 (nuclear receptor subfamily 2 group E member 3)
- BDH2 (3-hydroxybutyrate dehydrogenase 2)
- PKP3 (plakophilin 3)
- ATRX (ATRX chromatin remodeler)
- IPO13 (importin 13)
- DKC1 (dyskerin pseudouridine synthase 1)
- GUCY1B2 (guanylate cyclase 1 soluble subunit beta 2 (pseudogene))
- ACBD3 (acyl-CoA binding domain containing 3)
- NPM1 (nucleophosmin 1)
- NUDT21 (nudix hydrolase 21)
- B4GALT4 (beta-1,4-galactosyltransferase 4)
- STK10 (serine/threonine kinase 10)
- CLDN7 (claudin 7)
- CD40 (CD40 molecule)
- BRCA2 (BRCA2 DNA repair associated)
- ARFRP1 (ARF related protein 1)
- CPNE6 (copine 6)
- LMX1B (LIM homeobox transcription factor 1 beta)
- CTRB2 (chymotrypsinogen B2)
- CEP135 (centrosomal protein 135)
- PVALB (parvalbumin)
- CAPRIN1 (cell cycle associated protein 1)
- BOP1 (BOP1 ribosomal biogenesis factor)
- PPIG (peptidylprolyl isomerase G)
- GUCY1B1 (guanylate cyclase 1 soluble subunit beta 1)
- GNAS (GNAS complex locus)
- ANKMY1 (ankyrin repeat and MYND domain containing 1)
- AGTR1 (angiotensin II receptor type 1)
- CDC5L (cell division cycle 5 like)
- AP1S1 (adaptor related protein complex 1 subunit sigma 1)
- ARHGAP35 (Rho GTPase activating protein 35)

Down-regulated or lower (30):
- ADAP1 (ArfGAP with dual PH domains 1)
- ADGRG1 (adhesion G protein-coupled receptor G1)
- ARHGAP33 (Rho GTPase activating protein 33)
- ARHGEF6 (Rac/Cdc42 guanine nucleotide exchange factor 6)
- CACNA1I (calcium voltage-gated channel subunit alpha1 I)
- CCNC (cyclin C)
- CHML (CHM like Rab escort protein)
- COLQ (collagen like tail subunit of asymmetric acetylcholinesterase)
- COX7C (cytochrome c oxidase subunit 7C)
- CPA2 (carboxypeptidase A2)
- CYP1A2 (cytochrome P450 family 1 subfamily A member 2)
- DEFB1 (defensin beta 1)
- EIF5A (eukaryotic translation initiation factor 5A)
- ELK4 (ETS transcription factor ELK4)
- EYA2 (EYA transcriptional coactivator and phosphatase 2)
- GP2 (glycoprotein 2)
- HBB (hemoglobin subunit beta)
- HUNK (hormonally up-regulated Neu-associated kinase)
- HUS1 (HUS1 checkpoint clamp component)
- IREB2 (iron responsive element binding protein 2)
- KAT8 (lysine acetyltransferase 8)
- KCNJ16 (potassium inwardly rectifying channel subfamily J member 16)
- MAN2B1 (mannosidase alpha class 2B member 1)
- NQO2 (N-ribosyldihydronicotinamide:quinone dehydrogenase 2)
- OR7C1 (olfactory receptor family 7 subfamily C member 1)
- PACRG (parkin coregulated)
- PDE4DIP (phosphodiesterase 4D interacting protein)
- PPP2R5A (protein phosphatase 2 regulatory subunit B'alpha)
- PTPRA (protein tyrosine phosphatase receptor type A)
- TRPM3 (transient receptor potential cation channel subfamily M member 3)
